BRD-K48488978_YM-201636_SKBR3_3_h_1.11_um
Homo sapiens, Harmonizome dataset LINCS L1000 CMAP Signatures of Differentially Expressed Genes for Small Molecules

Set type: small molecule perturbation
Association: gene-small molecule associations by differential expression of gene following small molecule perturbation
Measurement: gene expression by L1000 assay

Increased expression (78):
CRYAB, SCNN1A, CTSZ, RAC2, MAGEA6, SYNE2, FLNA, ACTN2, FAS, SMPX, HOXC6, LCN2, MAN2B1, MB, SNAP25, FOLH1, RBM47, TNNC2, E2F2, TFF3, MYL1, CD1C, MAF, SLN, KCND3,
TCN1, SPIB, ACTG2, CD9, PDLIM3, SFTPA2, MAGEA3, FZD7, ALDH3A1, CRISP3, ATP8A1, GNLY, NFATC3, ADRB2, REG1A, SLC39A8, CKM, BHLHE40, DSG3, ACTA1, MAGEA12, KRT19, PITX1, CTSW, DNAJC12,
DES, SIX1, PTN, GZMH, PPP3CA, LTF, DHRS9, MYBPC1, RAD51C, 1060P11.3, MYOT, GAS1, AGL, TSPAN1, SIM2, ENPP1, CITED2, PSPH, ABCC4, CCNG2, KLHL41, AGR2, TOB1, NAT1, ACTA2,
CPD, RCAN1, CST1

Decreased expression (39):
AREG, AZGP1, CA2, CD200, CFI, COCH, CXCL14, CYCS, DNAJA3, EIF5A, EMP1, F11R, FGFR2, GJA1, HACD3, HBB, HSPA2, IL13RA1, ITGB1BP1, KRT23, LARP1, LGALS4, MAFF, MAN1A1, MCL1,
MTSS1, PLIN2, RAPGEF5, RND3, RNF128, S100A7, SCD, SDC1, SMAD1, TF, TMEM176B, TMEM45A, TOX3, TSC22D2
